WNT3
Homo sapiens, Harmonizome dataset LINCS L1000 CMAP CRISPR Knockout Consensus Signatures

wingless-type MMTV integration site family, member 3. The WNT gene family consists of structurally related genes which encode secreted signaling proteins. These proteins have been implicated in oncogenesis and in several developmental processes, including regulation of cell fate and patterning during embryogenesis. This gene is a member of the WNT gene family. It encodes a protein which shows 98% amino acid identity to mouse Wnt3 protein, and 84% to human WNT3A protein, another WNT gene product. The mouse studies show the requirement of Wnt3 in primary axis formation in the mouse. Studies of the gene expression suggest that this gene may play a key role in some cases of human breast, rectal, lung, and gastric cancer through activation of the WNT-beta-catenin-TCF signaling pathway. This gene is clustered with WNT15, another family member, in the chromosome 17q21 region. [provided by RefSeq, Jul 2008] (NCBI Entrez Gene Database, 7473)

Link: https://ncbi.nlm.nih.gov/gene/7473
Set type: gene perturbation
Association: gene-gene associations by differential expression of gene A following perturbation of gene B
Measurement: gene expression by L1000 assay

Increased expression (249):
CHEK2, HOXC6, CXCL14, DNMT3A, MAP7, TPSAB1, AEBP1, CYBA, COMP, PROM1, PELI1, DAPK1, HOXC10, GSPT2, PLAAT3, SPINK1, MCOLN1, DPYSL2, BGN, SYNE1, CNOT4, PIP, SNX11, GOLGA8H, STK26,
TSPYL5, NFAT5, UGT2B17, BRD2, NFATC3, RAPGEF5, CDH17, GAS6, CHP1, TCIM, KDM5A, SCGB2A2, GPNMB, HSPA2, EIF5B, CCL13, PCDH9, KLHL21, TPD52, IGF2BP3, UGT2B15, CD9, PAPSS2, SEMA6A, CTBP2,
ABCC5, PHACTR1, NNMT, BMP2, POU2AF1, FGB, TNFAIP6, CXCL5, TXLNA, ZBTB20, CYP1B1, CRYAB, PTK2, CHD4, MAFB, TOB1, BICC1, ICAM2, CYFIP2, CCL19, NFATC1, FXYD2, APOD, CRISP3, SPATA20,
ARHGEF10, TNFAIP3, CD79A, SYBU, NFKBIE, RRAGD, ANKRD11, RARRES1, HERC5, DKFZP586I1420, AKAP8, GLA, GLS, THBS1, LSM5, TENT5A, GAS1, PHIP, HMG20B, BHLHE41, TTC39A, MXRA5, MYO5C, RABGAP1L, CXCL1,
SLC1A1, BTG1, ZNF124, ATP8B1, SLCO4C1, NOTCH2NLA, OLFML2B, SLCO3A1, SIK1, BBX, KCNJ16, TULP4, CXCL8, TFPI2, INSR, ISG20, USP22, SLIT1, STAB1, RAP2A, ADIRF, TPP2, IRX5, RBPMS, CBX1,
DPT, NTRK2, ARHGAP29, SH3TC1, CTSD, ITPR3, COL4A3, HS3ST2, ZNF423, H2BC5, ECPAS, CYB5R2, SLC26A2, DCLK1, FBLN2, ZBTB16, JUP, PMP22, COL10A1, SCAF4, CLU, HAUS2, BIRC3, COBL, LAMB1,
HAVCR1, IGF2BP2, BRD4, NINJ2, SMC1A, ELAC2, GGT5, MYH11, ASPN, RNF128, CREB3L2, PDGFRL, HSPH1, SERPING1, ICA1, MALL, IL17RB, ENPP1, PUDP, MKNK2, GPX7, KLF13, DUSP5, GTPBP1, AFF1,
MFHAS1, SMAD2, SLC3A1, AP2A2, USP7, BIN1, NDRG1, CEACAM5, ANKRD10, ATP1B3, UPP1, SCAND1, FAM222B, RRAGC, KRT20, PLAU, AIM2, SLC20A1, AQP3, KBTBD11, USP9X, PTPN13, ARHGEF18, CPT1A, ISG15,
LTBP2, SFRP4, LPAR1, GGT1, BTK, PTP4A2, NBPF10, PRELP, SIRT3, ASPA, TGFA, XPNPEP1, CEACAM6, NARF, SQSTM1, CRYBG3, LACTB2, SNF8, MCM7, IL6R, E2F2, FAM53B, CDK5RAP3, AQP8, NECTIN3,
CCL21, NDUFB7, COL14A1, ABCB1, GPRC5A, GPX4, STX3, TAGLN, HTRA1, TRPM4, FBLN5, FABP5, SLC39A8, SLC27A2, ABCC3, ZNF721, DDX39A, LPCAT1, DEPTOR, FOXJ3, MFAP3L, PARP12, FSCN1, LEFTY1

Decreased expression (250):
S100A8, GJA1, TM9SF3, DNAJA3, GNAS, ACP3, PEA15, S100A9, ID4, JCHAIN, NMU, ID1, TACSTD2, CHI3L1, RAD23B, CX3CR1, SORD, LRRC17, LGALS13, ATP2B4, TMEM230, MNDA, ADI1, RGCC, TAGLN2,
BEX1, VLDLR, LMO2, GASK1B, SERPINB8, RHOBTB3, LTF, CD99, MEIS2, ARID4A, FCER1A, CA2, EHBP1, PLCB1, PITX1, DEK, ANXA3, FXYD3, SELL, AKR7A2, CASP8, CEMIP, AZGP1, TPM4, NEK7,
CNTN1, DDOST, WNT5A, CANX, SOX11, TMEM14A, TSPAN6, RPS5, MYOF, GTF2I, CCNB1IP1, CAPZB, IDH1, PCLAF, HACD3, GREB1, TMEM14B, KIF5C, NMD3, RAB23, DAZAP2, MAP3K7CL, ARL3, TMEM158, TUBB2A,
TNNT1, AMPH, CAMK2N1, DIRAS3, SLC9D1, ARPC3, KLHDC3, INHBB, RTN2, PSMD8, TM2D1, GRIA2, IL2RB, SCNN1A, SERPINB5, STAM, FGL2, RTN1, S100A7, YME1L1, NID1, MSMB, TARBP1, NREP, ATP5F1C,
MSMO1, MARCHF7, RHOA, NCOA4, S100A2, GLO1, LRIG1, TMOD1, RNASE6, GNA13, CTSH, MAPK1, PCP4, CHMP5, CAPNS1, GPM6A, CNOT8, CSRP3, IL10RB, PRMT1, HHEX, FOXF1, STON1, NNT, KLRB1,
EIF3I, TCEAL2, MB, CFI, ATAD2, RNF130, SRSF1, EXOC5, PEG3, GATM, S100P, MYBPC1, MECOM, SST, YIPF5, SEC13, CDH18, COPS4, LMNB1, SNRPB, MS4A3, HOXB2, DHTKD1, SLC4A1, UBE2E3,
G6PD, ALOX5AP, LOXL2, RANBP9, MBOAT2, ITGAE, MAP2K5, GEMIN2, MAGOH, ALAD, DCK, APEX1, EFNB3, CCT4, WDR70, PITPNC1, SET, SARS1, ITGB7, REEP1, MAT2B, DLG1, ACTB, SLC15A2, TRIM16,
EIF2S2, ADAMTS5, MARCHF5, RNF167, DYNLT1, IFITM3, PRKD1, ABI2, CLEC2D, ELOVL5, GZMB, SOX17, TCF21, GGH, STK38L, STXBP6, DHRS2, RPS4Y1, CD164, AOX1, GSTT2, MPZL2, CREB3L1, LYZ, AKR7A3,
UQCRC2, PGD, HSD11B1, KLK3, MAGEA3, UGP2, GYPC, KIFAP3, SLC14A1, HACD1, PSCA, NXN, GANAB, PHB2, SSR1, GBP1, CCK, RSL1D1, ANKS1B, TWSG1, CCNG1, SLC22A4, RPL26, SV2A, ELP5,
HBD, NPM1, SLC2A5, CD53, SCARB2, KPNA4, TMED9, SPCS1, DCTN4, TRMT5, ADAM19, P3H2, PPID, GCLM, PRF1, CMTM6, MT3, CALML5, PLEKHO1, CALB2, ITGAM, TMEM35A, GPR65, NIBAN1, ID3
